Gene set: BRD-K94012289_OSI-027_HA1E_24_h_0.37_um
Species: Homo sapiens
Database: Harmonizome dataset LINCS L1000 CMAP Signatures of Differentially Expressed Genes for Small Molecules
Set type: small molecule perturbation
Association: gene-small molecule associations by differential expression of gene following small molecule perturbation
Measurement: gene expression by L1000 assay

Increased expression (54):
1060P11.3, ACTA2, AREG, ARG1, ARID5B, CD24, CDKN1A, CEACAM6, COCH, CPM, CTSG, DCN, DEFA4, DEFB1, DKK3, ELANE, GABRP, HMGB3, HSPA2, IDE, INHBA, INSM1, IRS2, KLK10, KRT14,
MAFF, MMP9, NFATC4, OLFM4, PLAU, PLBD1, PPARG, PRSS8, RAB25, RFTN1, SCNN1A, SERPINB5, SESN1, SFN, SFRP4, SLC25A6, SPINK1, SPRY2, SWAP70, TCN1, TERT, TPP1, TRAPPC6A, TUBB2B, TYRP1,
VCAN, XIST, ZNF586, ZSCAN18

Decreased expression (59):
- ABCC4 (ATP binding cassette subfamily C member 4 (PEL blood group))
- ABHD6 (abhydrolase domain containing 6, acylglycerol lipase)
- ACAT2 (acetyl-CoA acetyltransferase 2)
- ACKR3 (atypical chemokine receptor 3)
- ADGRG1 (adhesion G protein-coupled receptor G1)
- AK4 (adenylate kinase 4)
- AKR1C1 (aldo-keto reductase family 1 member C1)
- AKR1C3 (aldo-keto reductase family 1 member C3)
- ALDOC (aldolase, fructose-bisphosphate C)
- APOA1 (apolipoprotein A1)
- ARG2 (arginase 2)
- ASNS (asparagine synthetase (glutamine-hydrolyzing))
- ATP1A1 (ATPase Na+/K+ transporting subunit alpha 1)
- BNIP3 (BCL2 interacting protein 3)
- CTSZ (cathepsin Z)
- DDIT4 (DNA damage inducible transcript 4)
- DHCR24 (24-dehydrocholesterol reductase)
- DUSP3 (dual specificity phosphatase 3)
- EGLN3 (egl-9 family hypoxia inducible factor 3)
- ENPP1 (ectonucleotide pyrophosphatase/phosphodiesterase 1)
- FAM162A (family with sequence similarity 162 member A)
- FKBP11 (FKBP prolyl isomerase 11)
- GALNT2 (polypeptide N-acetylgalactosaminyltransferase 2)
- GATA2 (GATA binding protein 2)
- GLIPR1 (GLI pathogenesis related 1)
- GPER1 (G protein-coupled estrogen receptor 1)
- HAT1 (histone acetyltransferase 1)
- HILPDA (hypoxia inducible lipid droplet associated)
- HMOX1 (heme oxygenase 1)
- IQGAP2 (IQ motif containing GTPase activating protein 2)
- KLF4 (KLF transcription factor 4)
- LMO4 (LIM domain only 4)
- MARS1 (methionyl-tRNA synthetase 1)
- MEIS1 (Meis homeobox 1)
- NKX3-1 (NK3 homeobox 1)
- NR2F2 (nuclear receptor subfamily 2 group F member 2)
- NR3C1 (nuclear receptor subfamily 3 group C member 1)
- OAT (ornithine aminotransferase)
- ODC1 (ornithine decarboxylase 1)
- PGK1 (phosphoglycerate kinase 1)
- PGM1 (phosphoglucomutase 1)
- PHGDH (phosphoglycerate dehydrogenase)
- PID1 (phosphotyrosine interaction domain containing 1)
- PLOD2 (procollagen-lysine,2-oxoglutarate 5-dioxygenase 2)
- PON2 (paraoxonase 2)
- PRKCB (protein kinase C beta)
- RBP1 (retinol binding protein 1)
- RBPMS (RNA binding protein, mRNA processing factor)
- RHOC (ras homolog family member C)
- SCARB1 (scavenger receptor class B member 1)
- SELENBP1 (selenium binding protein 1)
- SLC16A3 (solute carrier family 16 member 3)
- SPAG4 (sperm associated antigen 4)
- ST3GAL5 (ST3 beta-galactoside alpha-2,3-sialyltransferase 5)
- STC2 (stanniocalcin 2)
- TARS1 (threonyl-tRNA synthetase 1)
- TGFBI (transforming growth factor beta induced)
- TMT1A (thiol methyltransferase 1A)
- WT1 (WT1 transcription factor)
